CPC010 HEPG2 6H-BRD-U86222656-10.0
Homo sapiens, Enrichr library LINCS L1000 Chem Pert

Set type: genes differentially expressed after treatment with a drug or compound
Resource: https://clue.io/

Up-regulated or higher (127):
- AASS (aminoadipate-semialdehyde synthase)
- ABCD3 (ATP binding cassette subfamily D member 3)
- ACAA2 (acetyl-CoA acyltransferase 2)
- ADCK2 (aarF domain containing kinase 2)
- ANK1 (ankyrin 1)
- ARHGAP19 (Rho GTPase activating protein 19)
- ATP2B3 (ATPase plasma membrane Ca2+ transporting 3)
- ATP6V0A1 (ATPase H+ transporting V0 subunit a1)
- ATXN2L (ataxin 2 like)
- BRD3OS (BRD3 opposite strand)
- BTF3P11 (basic transcription factor 3 pseudogene 11)
- CALY (calcyon neuron specific vesicular protein)
- CAT (catalase)
- CCL25 (C-C motif chemokine ligand 25)
- CCNB1 (cyclin B1)
- CDHR1 (cadherin related family member 1)
- CEP76 (centrosomal protein 76)
- CHMP4A (charged multivesicular body protein 4A)
- CHN2 (chimerin 2)
- CLN8 (CLN8 transmembrane ER and ERGIC protein)
- COCH (cochlin)
- COPZ1 (coat protein complex I subunit zeta 1)
- CYLD (CYLD lysine 63 deubiquitinase)
- DCAF11 (DDB1 and CUL4 associated factor 11)
- DDX31 (DEAD-box helicase 31)
- DICER1 (dicer 1, ribonuclease III)
- DKFZP434A062 (uncharacterized LOC26102)
- DKK3 (dickkopf Wnt signaling pathway inhibitor 3)
- DNMT1 (DNA methyltransferase 1)
- DOCK6 (dedicator of cytokinesis 6)
- DTL (denticleless E3 ubiquitin protein ligase adapter)
- DTNA (dystrobrevin alpha)
- DTX2 (deltex E3 ubiquitin ligase 2)
- DYRK1B (dual specificity tyrosine phosphorylation regulated kinase 1B)
- ERG (ETS transcription factor ERG)
- ERLIN1 (ER lipid raft associated 1)
- FBXO11 (F-box protein 11)
- FUT9 (fucosyltransferase 9)
- GJB3 (gap junction protein beta 3)
- HAVCR1 (hepatitis A virus cellular receptor 1)
- HMBS (hydroxymethylbilane synthase)
- HOMER2 (homer scaffold protein 2)
- HSPH1 (heat shock protein family H (Hsp110) member 1)
- ID4 (inhibitor of DNA binding 4)
- IDS (iduronate 2-sulfatase)
- IFNGR1 (interferon gamma receptor 1)
- IGHM (immunoglobulin heavy constant mu)
- IL12A (interleukin 12A)
- INVS (inversin)
- IQCC (IQ motif containing C)
- ITGA2B (integrin subunit alpha 2b)
- ITGA4 (integrin subunit alpha 4)
- ITGB1BP1 (integrin subunit beta 1 binding protein 1)
- ITGB4 (integrin subunit beta 4)
- ITGB5 (integrin subunit beta 5)
- ITPK1 (inositol-tetrakisphosphate 1-kinase)
- JAK1 (Janus kinase 1)
- KAT8 (lysine acetyltransferase 8)
- KCNA2 (potassium voltage-gated channel subfamily A member 2)
- KDM3A (lysine demethylase 3A)
- KDM4B (lysine demethylase 4B)
- KDM5B (lysine demethylase 5B)
- KIF1C (kinesin family member 1C)
- KLHL26 (kelch like family member 26)
- KNG1 (kininogen 1)
- KRT4 (keratin 4)
- KRT5 (keratin 5)
- LAMA2 (laminin subunit alpha 2)
- LAMB4 (laminin subunit beta 4)
- LIMCH1 (LIM and calponin homology domains 1)
- LMX1B (LIM homeobox transcription factor 1 beta)
- LOC145678
- MAB21L1 (mab-21 like 1)
- MAP4K1 (mitogen-activated protein kinase kinase kinase kinase 1)
- MAPK14 (mitogen-activated protein kinase 14)
- MAPK1IP1L (mitogen-activated protein kinase 1 interacting protein 1 like)
- MARS1 (methionyl-tRNA synthetase 1)
- MELK (maternal embryonic leucine zipper kinase)
- MPP3 (MAGUK p55 scaffold protein 3)
- MTMR1 (myotubularin related protein 1)
- NHLRC2 (NHL repeat containing 2)
- NOX1 (NADPH oxidase 1)
- NOX4 (NADPH oxidase 4)
- NPAS2 (neuronal PAS domain protein 2)
- NPHP4 (nephrocystin 4)
- NR0B1 (nuclear receptor subfamily 0 group B member 1)
- NR0B2 (nuclear receptor subfamily 0 group B member 2)
- NR3C1 (nuclear receptor subfamily 3 group C member 1)
- NR4A3 (nuclear receptor subfamily 4 group A member 3)
- NRXN3 (neurexin 3)
- NSUN6 (NOP2/Sun RNA methyltransferase 6)
- OGT (O-linked N-acetylglucosamine (GlcNAc) transferase)
- PARD3 (par-3 family cell polarity regulator)
- PATJ (PATJ crumbs cell polarity complex component)
- PIH1D1 (PIH1 domain containing 1)
- PNP (purine nucleoside phosphorylase)
- PPP1CC (protein phosphatase 1 catalytic subunit gamma)
- PPP1R13L (protein phosphatase 1 regulatory subunit 13 like)
- PRNP (prion protein (Kanno blood group))
- PRR14 (proline rich 14)
- PSG3 (pregnancy specific beta-1-glycoprotein 3)
- PTK2B (protein tyrosine kinase 2 beta)
- PTMA (prothymosin alpha)
- RNF34 (ring finger protein 34)
- RRAGA (Ras related GTP binding A)
- SIGLEC8 (sialic acid binding Ig like lectin 8)
- SLC27A3 (solute carrier family 27 member 3)
- SMYD3 (SET and MYND domain containing 3)
- SPICE1 (spindle and centriole associated protein 1)
- TAFAZZIN (tafazzin, phospholipid-lysophospholipid transacylase)
- TANC2 (tetratricopeptide repeat, ankyrin repeat and coiled-coil containing 2)
- TAX1BP1 (Tax1 binding protein 1)
- TBC1D1 (TBC1 domain family member 1)
- TCF3 (transcription factor 3)
- TCP11L1 (t-complex 11 like 1)
- THY1 (Thy-1 cell surface antigen)
- TJAP1 (tight junction associated protein 1)
- TLL2 (tolloid like 2)
- TMEM144 (transmembrane protein 144)
- TSKU (tsukushi, small leucine rich proteoglycan)
- WFDC8 (WAP four-disulfide core domain 8)
- ZNF93 (zinc finger protein 93)
- ZRSR2 (zinc finger CCCH-type, RNA binding motif and serine/arginine rich 2)
- ZSCAN12 (zinc finger and SCAN domain containing 12)
- ZSWIM1 (zinc finger SWIM-type containing 1)
- ZYX (zyxin)
- ZZEF1 (zinc finger ZZ-type and EF-hand domain containing 1)

Down-regulated or lower (92):
- ABCA6 (ATP binding cassette subfamily A member 6)
- ABCF1 (ATP binding cassette subfamily F member 1)
- ABHD2 (abhydrolase domain containing 2, acylglycerol lipase)
- ACADL (acyl-CoA dehydrogenase long chain)
- ADCY2 (adenylate cyclase 2)
- ADGRB1 (adhesion G protein-coupled receptor B1)
- AKAP6 (A-kinase anchoring protein 6)
- APEH (acylaminoacyl-peptide hydrolase)
- APOC4 (apolipoprotein C4)
- AQP1 (aquaporin 1 (Colton blood group))
- ARHGAP25 (Rho GTPase activating protein 25)
- ARHGAP35 (Rho GTPase activating protein 35)
- ARID1A (AT-rich interaction domain 1A)
- ARMCX6 (armadillo repeat containing X-linked 6)
- ARPP19 (cAMP regulated phosphoprotein 19)
- ARTN (artemin)
- ASCL1 (achaete-scute family bHLH transcription factor 1)
- ASGR2 (asialoglycoprotein receptor 2)
- ASMT (acetylserotonin O-methyltransferase)
- ATG3 (autophagy related 3)
- ATP6V0A2 (ATPase H+ transporting V0 subunit a2)
- ATXN7L1 (ataxin 7 like 1)
- B3GNT3 (UDP-GlcNAc:betaGal beta-1,3-N-acetylglucosaminyltransferase 3)
- BAHD1 (bromo adjacent homology domain containing 1)
- BBS7 (Bardet-Biedl syndrome 7)
- BMP15 (bone morphogenetic protein 15)
- BUB1 (BUB1 mitotic checkpoint serine/threonine kinase)
- C1orf50 (chromosome 1 open reading frame 50)
- CA4 (carbonic anhydrase 4)
- CACNB1 (calcium voltage-gated channel auxiliary subunit beta 1)
- CALML5 (calmodulin like 5)
- CAPRIN1 (cell cycle associated protein 1)
- CAPRIN2 (caprin family member 2)
- CARMIL1 (capping protein regulator and myosin 1 linker 1)
- CCDC93 (CCC complex scaffolding subunit CCDC93)
- CCL18 (C-C motif chemokine ligand 18)
- CCN2 (cellular communication network factor 2)
- CD59 (CD59 molecule (CD59 blood group))
- CHI3L1 (chitinase 3 like 1)
- CHKA (choline kinase alpha)
- CLPP (caseinolytic mitochondrial matrix peptidase proteolytic subunit)
- CNTNAP1 (contactin associated protein 1)
- COG7 (component of oligomeric golgi complex 7)
- CPSF7 (cleavage and polyadenylation specific factor 7)
- CRB1 (crumbs cell polarity complex component 1)
- CRYZ (crystallin zeta)
- CTNNA1 (catenin alpha 1)
- CTTN (cortactin)
- CYB5R4 (cytochrome b5 reductase 4)
- CYP2A7 (cytochrome P450 family 2 subfamily A member 7)
- DCK (deoxycytidine kinase)
- DDR1 (discoidin domain receptor tyrosine kinase 1)
- DEPDC1 (DEP domain containing 1)
- DLK2 (delta like non-canonical Notch ligand 2)
- DNAJB5 (DnaJ heat shock protein family (Hsp40) member B5)
- DR1 (down-regulator of transcription 1)
- EED (embryonic ectoderm development)
- EGFR (epidermal growth factor receptor)
- EIF3M (eukaryotic translation initiation factor 3 subunit M)
- EIF4E2 (eukaryotic translation initiation factor 4E family member 2)
- EMX2 (empty spiracles homeobox 2)
- ERG (ETS transcription factor ERG)
- ERG28 (ergosterol biosynthesis 28 homolog)
- ERN1 (endoplasmic reticulum to nucleus signaling 1)
- ESRP2 (epithelial splicing regulatory protein 2)
- EVA1B (eva-1 homolog B)
- FAM135A (family with sequence similarity 135 member A)
- FAM149B1 (family with sequence similarity 149 member B1)
- FGFR2 (fibroblast growth factor receptor 2)
- FKBP4 (FKBP prolyl isomerase 4)
- FPGT (fucose-1-phosphate guanylyltransferase)
- FYN (FYN proto-oncogene, Src family tyrosine kinase)
- G3BP1 (G3BP stress granule assembly factor 1)
- GABRA4 (gamma-aminobutyric acid type A receptor subunit alpha4)
- H3C11 (H3 clustered histone 11)
- HADHB (hydroxyacyl-CoA dehydrogenase trifunctional multienzyme complex subunit beta)
- HCG4B (HLA complex group 4B)
- HDAC6 (histone deacetylase 6)
- HSPA1A (heat shock protein family A (Hsp70) member 1A)
- ICAM3 (intercellular adhesion molecule 3)
- IFNA2 (interferon alpha 2)
- IGFBP1 (insulin like growth factor binding protein 1)
- IGFBP2 (insulin like growth factor binding protein 2)
- IL13RA1 (interleukin 13 receptor subunit alpha 1)
- LOC644450
- MBNL1 (muscleblind like splicing regulator 1)
- MMP1 (matrix metallopeptidase 1)
- PIK3R4 (phosphoinositide-3-kinase regulatory subunit 4)
- RAB11FIP2 (RAB11 family interacting protein 2)
- SERPINA6 (serpin family A member 6)
- TMCO1 (transmembrane and coiled-coil domains 1)
- TMEM161A (transmembrane protein 161A)
